Gene set: ABL1 mutant human GSE15811 sample 1871
Species: Homo sapiens
Database: Enrichr library Gene Perturbations from GEO
Study: GSE15811
Set type: genes differentially expressed after knockdown, knockout, mutation or overexpression of the named gene
Resource: http://www.ncbi.nlm.nih.gov/geo/

Up-regulated or higher (248):
ADAMTS14, ADAMTS3, AGTR1, AK4, AKAP12, ALAS1, ALDH1A2, AMIGO2, ANK1, ANXA3, APOL4, AQP3, ARL4A, ARL6, BCL2L1, BEX1, BHLHE40, BYSL, CALB1, CBS, CCDC86, CCL2, CCND2, CCRL2, CD24,
CD320, CD36, CD69, CD80, CDC42EP4, CEMIP2, CFH, CFHR1, CH25H, CHAC1, CHSY3, CISH, CKAP4, CLC, CLEC4D, CMTM5, CPED1, CXCL8, CYP1A1, DAPK1-IT1, DCUN1D3, DDIT4, DMTN, DNAJC12, DNAJC6,
DUOX2, DUSP5, EIF5A2, ENPP3, EPAS1, EPDR1, EPS8, EREG, ERFE, ESF1, EXO1, FCGR2A, FGFBP3, FJX1, FKBP4, FOSL1, FPR2, FST, G0S2, GADD45A, GAL, GATA1, GCSAML, GDF15, GFI1B,
GJA1, GK3, GOLGA8A, GOLGA8B, GPR63, GRAP2, GYPA, GYPB, HBA1, HBBP1, HBE1, HBG2, HBQ1, HBZ, HES6, HK1, HOMER1, HPDL, HSPA4L, ICOS, ID1, IER3, IFI27, IFI44L, IFIT1,
IFITM1, IFRD1, IGFBP4, IKZF4, IL17RB, IL18RAP, IL1RAP, IL21R, IL2RA, IL2RB, IL7R, IL9R, ITK, KCNH2, KCNK5, KIF21B, KIF3A, KLF1, LANCL3, LCP2, LDOC1, LEPR, LIF, LIN28B, LOC100131262,
LOC100505730, LOC100506935, LOC100507455, LOC101927746, LONRF2, MAK16, MAOA, MAP7D2, MARCHF3, MBOAT2, MEIS3P1, MFN2, MIIP, MIR155HG, MRTO4, MT-ND6, MYRIP, NAP1L5, NCR3LG1, NCS1, NDFIP2, NEFH, NMU, ODC1, OSBP2,
OSBPL6, OSM, PALM2AKAP2, PBK, PDP2, PIM1, PIM2, PLD6, PLS1, PLXNA1, PNPT1, POLR3G, PRF1, PROS1, PRR7, PRRG1, PSAT1, PTBP3, PTGER3, PTGS2, PTX3, RAI14, RCL1, RFESD, RGS16,
RHAG, RHOH, ROBO1, RRAS2, RRP9, RSAD2, RXFP1, SACK1A, SACK1F, SEPTIN10, SLC18B1, SLC19A2, SLC2A14, SLC2A3, SLC35F3, SLC38A5, SLC7A11, SLC7A5, SLITRK6, SMKR1, SNHG5, SOCS1, SOCS2, SOCS3, SOS1,
SOS1-IT1, SOWAHC, SPAG1, SPNS1, SRXN1, STAC, STAT4, STEAP3, STON1, STON2, STRIP2, STXBP5, SYBU, TANC1, TARP, TBPL1, TBXA2R, TCN1, TGFBR1, THRB, TIMP3, TMBIM1, TMEM108, TMEM158, TMEM273,
TMEM33, TMEM64, TNFAIP6, TNFRSF10A, TNFRSF21, TREML2, TRGC2, TRIB3, TRIM16, TSPAN6, TTC7B, TUBA4A, UBAC1, UPP1, UTP15, UTP20, XK, YES1, YOD1, YRDC, ZNF239, ZNF593, ZNRF3

Down-regulated or lower (352):
CKLF, ADAMDEC1, IGF1, LSP1, LOC100510692, HLA-DRA, DTX4, CTSS, SIGLEC12, ITGB2-AS1, ADA, CHRDL1, HLA-DRB1, SH2D3C, FLT3, PALLD, EVI2B, RNF125, PKIB, GRN, YPEL3, QPCT, LRRC25, PREX1, FOS,
PLD4, S100A9, LOC100133583, GAPT, CD180, NOL12, UBTD2, LY86, RGS2, GIMAP7, C1QTNF4, SELL, SLA, CCR5, IMPA2, MANBA, IL13RA1, GPR183, BAALC, ZC3H12D, ERG, S100A8, GPR18, HLA-DMA, CRYBG1,
ADRB2, CRISPLD1, ASAP2, NLRC4, LOC100505481, TIMP2, CTHRC1, LOC100506966, HOXA7, NAPSB, ITM2C, SIGLEC5, SERPINB10, CYBRD1, CALHM2, TNFSF13B, BAMBI, GABRE, RGL1, HLA-DQB1, ATL1, FGL2, CLEC4A, HLA-DPA1, RAB7B,
RHOBTB1, SLAMF7, SEPTIN6, RIPOR2, RTN1, CD96, GPR146, TNNI2, IFI16, MAN2B1, PYCARD, ZNF217, CD2, GLIPR1, LY96, SMIM24, IPCEF1, DSG2, LILRB1, LGALS3BP, BEND5, LINC00537, APBB1IP, NCKAP1L, CCR2,
ZNF253, PLXDC2, FHL1, PRTN3, SPINK2, CD14, JUP, FCGR1CP, CD101, RNASE6, AKR1C3, SNN, TUBA1A, CD93, PALD1, CTSO, C9orf43, COTL1, TMEM71, SHANK3, FCER1G, CD1A, CD1D, LOC100506585, SIGLEC17P,
CD34, ACY3, KCNE5, CNRIP1, DUSP4, LRMDA, YPEL5, LOC100510495, FRAT1, VPREB1, HOXA5, OLR1, IL6R, CD72, CCR1, DDAH2, NCALD, GAS7, HLA-DRB3, NREP, KLHL24, LILRA2, HEMGN, CAPG, PAQR8,
GGTA1P, CFP, CSF1R, C1orf162, IGLL1, CRIP1, TASL, UBA7, PDCD4-AS1, MPZL2, LRRC37B, HIC1, PDCD4, RAP1GAP2, SLC46A3, RCSD1, SYTL1, ALDH1A1, MS4A6A, LTC4S, SIRPB2, ZBED5-AS1, CD1C, PLXNC1, DISC1,
TGFBI, GALNT12, ZNF439, CD1E, IFI30, AHRR, GPR82, SOX4, TBC1D8, ICAM3, GEM, CD37, ZNF610, S100A12, GIMAP2, GSTP1, NEURL1B, ACSF2, SERPINB2, C12orf75, ITGB7, LOC100509635, PARP8, FZD2, PTPRCAP,
GABARAP, LOC100507642, PECAM1, CYYR1, GCHFR, PTGER4, CSRP2, PRAM1, P2RY13, SORL1, EVI2A, NRXN2, ENHO, TLR1, IGSF6, CYTL1, PSMB9, CARD16, CD86, DLK1, HLA-DRB5, TIFAB, LOC100505501, ITGA6, GLYR1,
FES, CYRIA, RBKS, MS4A4A, PNRC1, ZFP36, CFD, ITGAL, TLR8, SAMHD1, HLA-DMB, NCF1, TRANK1, ADA2, CYSLTR1, AZU1, CASP1, KCTD12, CSF3R, JAML, NOG, MS4A7, ALDH2, TMEM52B, HLX,
CREB3L4, ACP3, GAS2L3, TYROBP, ITM2A, TSPOAP1, HTR1F, ZFP36L2, SCN4B, SATB1, ELANE, MAP4K1, MYO1F, FCGR1BP, CTSG, SPNS3, SULF2, TLR10, CPVL, FCGRT, ZBED3, ABTB3, AOAH, JCHAIN, MGLL,
PPBP, CPNE2, BEX2, KLF4, PAN3-AS1, ABI3, CCNG2, SMIM14, ALOX12, DAPP1, CNN2, IL18, IRF5, RNASE3, ARMCX1, MYO18A, PROM1, PLAAT4, ACYP2, MPEG1, LOC100310756, ZBTB8A, RCAN3, LY75, SLC12A7,
LINC00926, BLNK, FAM228B, PLA2G7, CX3CR1, DCANP1, LRRC70, CLEC10A, DPEP2, PLEKHO1, MARCHF1, ELK3, FCMR, CREBRF, OTULINL, P2RY10, MILR1, PBXIP1, SH3BP4, C5, FCN1, PLBD1, CD302, PLAC8, NCF1C,
COL24A1, AKR7A2, HCK, DEPTOR, BASP1, FCGR2B, IRF8, GSTM2, TMSB15A, MARCKS, CD200, HLA-DQA1, NPC2, ACP5, MICAL1, CTSW, CFAP119, BTLA, MN1, TRAPPC6A, ANXA5, CACNA2D3, HSD17B11, HOXA9, BMF,
GPR34, LRRK2
